# Lidocaine (hydrochloride)_HOP62

Organism: Homo sapiens
Source: Harmonizome dataset Tahoe Therapeutics Tahoe 100M Perturbation Atlas
Set type: drug perturbation
Association: gene-drug perturbation associations by differential expression of gene following drug perturbation
Measurement: gene expression by RNA-seq

Lidocaine (hydrochloride) perturbation in HOP62 cell line (Tahoe Therapeutics)

Increased expression (100):
- VIM (vimentin)
- CD44 (CD44 molecule (IN blood group))
- SERPINE1 (serpin family E member 1)
- HMGA2 (high mobility group AT-hook 2)
- COL5A1 (collagen type V alpha 1 chain)
- PLOD2 (procollagen-lysine,2-oxoglutarate 5-dioxygenase 2)
- SIPA1L3 (signal induced proliferation associated 1 like 3)
- ITGA3 (integrin subunit alpha 3)
- MT2A (metallothionein 2A)
- SEPTIN9 (septin 9)
- NAV1 (neuron navigator 1)
- ASPH (aspartate beta-hydroxylase)
- PLEC (plectin)
- KCNMA1 (potassium calcium-activated channel subfamily M alpha 1)
- DCBLD2 (discoidin, CUB and LCCL domain containing 2)
- MYH9 (myosin heavy chain 9)
- COL6A2 (collagen type VI alpha 2 chain)
- RFX8 (regulatory factor X8)
- EXT1 (exostosin glycosyltransferase 1)
- AHNAK (AHNAK nucleoprotein)
- MAP4K4 (mitogen-activated protein kinase kinase kinase kinase 4)
- UACA (uveal autoantigen with coiled-coil domains and ankyrin repeats)
- COL6A3 (collagen type VI alpha 3 chain)
- MYO10 (myosin X)
- GBE1 (1,4-alpha-glucan branching enzyme 1)
- AKAP12 (A-kinase anchoring protein 12)
- ITGA2 (integrin subunit alpha 2)
- TRIO (trio Rho guanine nucleotide exchange factor)
- FN1 (fibronectin 1)
- AGAP1 (ArfGAP with GTPase domain, ankyrin repeat and PH domain 1)
- DST (dystonin)
- PITPNC1 (phosphatidylinositol transfer protein cytoplasmic 1)
- CALM1 (calmodulin 1)
- STC1 (stanniocalcin 1)
- COL6A1 (collagen type VI alpha 1 chain)
- LOC112694756 (uncharaterized LOC112694756)
- CDCP1 (CUB domain containing protein 1)
- CDH13 (cadherin 13)
- PPFIBP1 (PPFIB scaffold protein 1)
- ENO1 (enolase 1)
- GLIS3 (GLIS family zinc finger 3)
- SIPA1L1 (signal induced proliferation associated 1 like 1)
- LDHA (lactate dehydrogenase A)
- TUBB6 (tubulin beta 6 class V)
- NALF1 (NALCN channel auxiliary factor 1)
- TPT1 (tumor protein, translationally-controlled 1)
- EGFR (epidermal growth factor receptor)
- RAI14 (retinoic acid induced 14)
- SMAD3 (SMAD family member 3)
- ANXA2 (annexin A2)
- CAPN2 (calpain 2)
- ITGB1 (integrin subunit beta 1)
- MPRIP (myosin phosphatase Rho interacting protein)
- VCL (vinculin)
- LOX (lysyl oxidase)
- FLNB (filamin B)
- GAPDH (glyceraldehyde-3-phosphate dehydrogenase)
- LAMB3 (laminin subunit beta 3)
- ZBTB38 (zinc finger and BTB domain containing 38)
- ERRFI1 (ERBB receptor feedback inhibitor 1)
- FLNA (filamin A)
- ACTG1 (actin gamma 1)
- LOXL2 (lysyl oxidase like 2)
- DOCK5 (dedicator of cytokinesis 5)
- PCBP3 (poly(rC) binding protein 3)
- USP34 (ubiquitin specific peptidase 34)
- OSMR (oncostatin M receptor)
- KPNA4 (karyopherin subunit alpha 4)
- ACTN1 (actinin alpha 1)
- ATXN1 (ataxin 1)
- EEF2 (eukaryotic translation elongation factor 2)
- LPP (LIM domain containing preferred translocation partner in lipoma)
- CCND1 (cyclin D1)
- TANC2 (tetratricopeptide repeat, ankyrin repeat and coiled-coil containing 2)
- NAV2 (neuron navigator 2)
- DYNC1H1 (dynein cytoplasmic 1 heavy chain 1)
- LAMC1 (laminin subunit gamma 1)
- SMYD3 (SET and MYND domain containing 3)
- FRMD4A (FERM domain containing 4A)
- DIAPH2 (diaphanous related formin 2)
- PRELID2 (PRELI domain containing 2)
- RRM2 (ribonucleotide reductase regulatory subunit M2)
- GFPT2 (glutamine--fructose-6-phosphate transaminase 2)
- SPTBN1 (spectrin beta, non-erythrocytic 1)
- PTK2 (protein tyrosine kinase 2)
- MACF1 (microtubule actin crosslinking factor 1)
- PRKCA (protein kinase C alpha)
- IMMP2L (inner mitochondrial membrane peptidase subunit 2)
- CCDC91 (coiled-coil domain containing 91)
- BPTF (bromodomain PHD finger transcription factor)
- PKM (pyruvate kinase M1/2)
- CAVIN1 (caveolae associated protein 1)
- TPM4 (tropomyosin 4)
- SLC25A37 (solute carrier family 25 member 37)
- TPI1 (triosephosphate isomerase 1)
- CLMP (CXADR like cell adhesion molecule)
- MMP14 (matrix metallopeptidase 14)
- ZMYND8 (zinc finger MYND-type containing 8)
- HSP90AB1 (heat shock protein 90 alpha family class B member 1)
- HSP90AA1 (heat shock protein 90 alpha family class A member 1)

Decreased expression (100):
FAM13A TMSB10 HSPA5 ZNF292 RBPJ PABPC1 FOSB TFG SPAG9 SPARC KHDRBS3 RNF145 RLF USP3 QKI CD109 RNMT LCORL GOLGA4 ADM FAM162A NUP58 PUM2 HELZ NOP58
TSC22D2 JUN RSRC2 KCTD9 TRA2A BTAF1 MIMS1 UBA6 RBM39 ZNF148 NAMPT PIK3C2A CXCL8 SQSTM1 SRP54 NPEPPS ARIH1 TGFBI KDM3A NDUFV2 CYB5R3 FTH1 WDR43 ELL2 PCBP2
PDPK1 PNISR GNAS CLIP4 TMEM158 ABL2 ZNF207 HILPDA MIS18BP1 MORF4L2 PER1 RAB2A UGCG HBP1 CLINT1 TENT5A SCD SSBP2 EIF2AK3 IGF2 WAC CCNL1 CRY1 WSB1 ADAM17
SAR1A YBX3 HNRNPD B2M FOXO3 YBX1 UBAP1 HERC3 COLEC11 PFN1 CAPZA2 HDAC3 RYBP SEC24A PPP1CB RND3 ANLN EWSR1 IER3 PSMD14 ARID4B ERO1A ADAM9 USP37 FTL
